Organism: Homo sapiens
Source: Harmonizome dataset LINCS L1000 CMAP CRISPR Knockout Consensus Signatures
Set type: gene perturbation
Association: gene-gene associations by differential expression of gene A following perturbation of gene B
Measurement: gene expression by L1000 assay

Increased expression (250):
S100A9 MAL LCN2 S100A8 HS2ST1 RPS4Y1 HERPUD1 LTBP1 LTF CCND1 ADD3 NUDT9 IGFBP2 DEFA4 EIF1AY SCG5 LCP1 ARID4A BLTP2 MECOM DEFB1 CEACAM8 NSG1 ARG1 SLPI
ZNF423 MUC16 GGH CLC CTSG NFATC3 ID3 S100A12 IL1R1 MPO PTGER2 BPI CEBPA SLC39A8 C7 GRB7 WDR7 ENC1 CD9 ELANE HBB THEMIS2 CALB1 HOXB6 PITX3
MMP8 SAMSN1 ALOX5AP QPRT CYTIP SLC4A1 SCGB1A1 INHBA PKIA PRTN3 DHRS9 CRYM S100A7 FAM171A1 EREG SORL1 TWIST1 NRGN PECR HBD SDF2L1 SELENBP1 FDPS SST GPX7
BCAT1 NT5E KRT1 IDH2 DDX3Y LRRFIP1 FOLR1 KRT5 BCHE ARRB2 CSRP3 ALDH1A3 GSTO1 CHEK1 CYP1B1 PDIA3 CAMP MEN1 SCNN1A METRN OLFM4 CYTH1 TREM1 KLK8 RPRD1A
THY1 SMARCD2 AQP1 NUDT21 DEGS1 FKBP5 SAP30 CXADR ASCL1 NVL AHSP PSAT1 MSLN FCN1 SNCA BTG3 LAMP3 RGS20 GPM6B KLF7 LORICRIN ACP3 GUK1 DCXR DAZAP2
PENK CLDN10 TCF21 SLC4A4 RGCC MYH10 GYPC TFDP1 IER3IP1 CACNA2D2 MEIS2 MANF HAL PPP1R16B PCK1 DDX11 ABCC4 MME GNA13 NREP BGN RNASE2 PTPRO POLE2 ALAS2
ADK TSPAN31 KDM5D LMNB1 PCP4 PUS3 NPY BPHL MS4A3 S1PR1 HSD11B2 LZTS3 ESD HEY1 SFTPC CBS CD200 PDE2A AKAP8 CRELD2 CAMK2N1 ZW10 KLK10 CTDSPL ACAT2
PLPBP MMP9 SPON1 XPO7 SNX13 RCBTB2 MDFIC ASNSD1 EVI2A SCGB2A1 S100A2 SPIN1 WT1 PGLYRP1 ARL3 DPEP1 SDHD HOXB5 SFTPD MUC4 RDH11 DSCC1 ID1 MMP10 CLDN3
WDR47 CNIH4 TMBIM1 FAM107A CPOX PPP3CA MAST3 MSMO1 EIF4E2 AZIN1 B3GNT1 MAP2K6 SSR1 MRPL48 DIRAS3 BZW1 PDLIM2 PLAU GPC5 IFITM1 XRCC5 POLR2L RFC2 STIMATE CLEC2D
SNAP25 LYPLA1 AOC1 LRRC42 TYRP1 KLK7 TARP CIAO3 CRISP3 IVNS1ABP GPR88 CCDC47 UQCRH PLAUR LAPTM4B ESR1 EBAG9 LTB LRRC17 AMACR C14orf132 FANCA CST7 ANXA6 CRABP1

Decreased expression (249):
SPRED2, CHIC2, MBOAT7, NPY1R, KRT18, DUSP5, TM4SF1, TXLNA, PHACTR2, MAP7, FIS1, PDHX, MTCL1, PLK2, ALDH1A1, TNS3, AKR1B10, RNPS1, PMP22, AMIGO2, TRIB2, AKR1C3, ASNS, TGFBI, TSPAN13,
TIMM17B, DYNLL1, ANKRD10, TFF1, GOLGA8A, RXYLT1, PERP, CXCL13, SHTN1, NOTCH2NLA, CXCL9, TSC22D2, ASPN, HSPA1A, LYN, AZGP1, HSPB8, MYBPC1, PXDC1, MARCKSL1, KANK1, PPFIBP2, PLXNC1, SERPINA1, AGR2,
LBH, ZBTB20, NID2, PLA2G2A, OSBPL10, ABLIM1, NPIPB3, FNDC3B, RGS5, IFI27, STC2, COL4A5, EGR1, PEG10, CITED1, FN1, MOCOS, C1S, AIM2, PDLIM5, TRIM44, COG7, MORC4, PLPP2, H2BC12,
PDGFRA, JUNB, ANXA5, SORBS2, TGM2, IL32, PLAAT3, COL15A1, FGF13, DIPK1A, CST3, MBL2, GATA6, DKFZP586I1420, IDO1, MAGEA3, ACADVL, GUSBP3, GNG11, EPB41L3, C1QA, PLOD2, ZNF160, IGSF1, LONP2,
ELP1, SMARCA2, PRKCZ, KCNJ16, RNF128, PBXIP1, GOLGA8H, FBXW12, LPAR2, DENND5A, MAN2A1, DRC9, HHEX, POSTN, VCL, SASH1, PARP12, MAP4K3, LHFPL6, TCF4, ATP8B1, XIC, BIK, RNF19B, SLC46A3,
SYNM, C3, TBX3, TENT5A, P3H2, DDX3X, FBLN2, UBR4, GLS, S100A10, RABEP2, AXL, GPRC5A, MMP1, MFGE8, PNISR, TBC1D9, CASQ2, CXCL10, KLHL41, QPCT, SPATA20, LUM, NOTCH2, ARHGAP17,
PIP, WEE1, KRT7, TTN, VAMP1, CAPNS1, TFPI, ITGA7, REV3L, MED13, SH3GLB2, HSPA6, MGP, DEPP1, SPINT2, TAP1, ZNF83, ADGRG6, GCLC, HSD17B2, ISG15, OCRL, RIN2, AKR1C1, OFD1,
UBE2S, DMPK, CCL19, SAMD4A, IL6, ADM, SPRY2, MTA1, RUFY3, STK26, TRIM16, SLCO4A1, CAPRIN2, CRYAB, SPRY4, C1QB, WHRN, FHL2, ISG20, CKM, ABCA2, AKAP10, KCNS3, ABCC3, TRRAP,
FABP4, TPD52, COL4A6, SULT1C2, GPRC5B, HK2, RBPMS, MSANTD2, SLC38A1, SSX1, CDC34, SEPTIN6, TCTA, GPC3, GOLGB1, ATP5MF, NAA40, ELOVL5, ASXL2, MYOF, PHLDA1, SLC7A11, KRT19, ZNF721, TMEM135,
HEPH, PLXND1, IGFBP6, DNAJC12, HELZ, KMT5B, MAGEB2, RBM47, SOX11, VASH1, SIDT1, ROPN1B, RHOB, ANXA10, FMO2, HLA-B, FRY, AKR1C2, WDR45, CKS2, PTER, ZFC3H1, SGK1, WDR13

Set: SIGMAR1
sigma non-opioid intracellular receptor 1. This gene encodes a receptor protein that interacts with a variety of psychotomimetic drugs, including cocaine and amphetamines. The receptor is believed to play an important role in the cellular functions of various tissues associated with the endocrine, immune, and nervous systems. As indicated by its previous name, opioid receptor sigma 1 (OPRS1), the product of this gene was erroneously thought to function as an opioid receptor; it is now thought to be a non-opioid receptor. Mutations in this gene has been associated with juvenile amyotrophic lateral sclerosis 16. Alternative splicing of this gene results in transcript variants encoding distinct isoforms. [provided by RefSeq, Aug 2013] (NCBI Entrez Gene Database, 10280)
Link: https://ncbi.nlm.nih.gov/gene/10280
